PPARGC1B_Hypomorphic Mutation_GDS2515_695_mouse_Skeletal muscle - (quadriceps muscles)
Mus musculus (genes given as human orthologs), Harmonizome dataset GEO Signatures of Differentially Expressed Genes for Gene Perturbations

Study: GDS2515
Link: http://www.ncbi.nlm.nih.gov/geo/query/acc.cgi?acc=GDS2515
Set type: gene perturbation
Association: gene-gene associations by differential expression of gene A following perturbation of gene B
Measurement: gene expression by microarray

Increased expression (223):
CHST14, CRISP2, GTF2F2, PTPN14, HSPB9, COQ10B, PLAUR, RGN, SCX, SSH2, PDGFA, CAST, ZMYND8, TBCK, EDAR, OTOP3, GNL3, CANT1, SAG, ARHGAP1, HORMAD1, LY6G6D, AARS1, GK5, ABRACL,
NHLRC3, SPATA13, ATXN1, RBM46, AKR1D1, PGK2, SFSWAP, RIN1, SLC16A7, ZER1, FAM171A1, MAN2C1, AGTR2, TPST2, TPX2, PIK3R5, SYT9, CST7, SLC7A5, TOGARAM1, VPS41, SLIRP, KLHL10, RAD51, NEUROD6,
MAD2L1BP, ENSA, TBR1, IL1RAPL1, RNFT2, RXRA, XKR5, SUPT3H, PKIA, SPESP1, CLK3, AADAC, CHST9, GPR101, COXFA4L2, GTPBP3, ZNF655, GLIS3, ARMC7, DR1, CEP290, RAB3IP, IDO2, MPDU1, RPS6KB1,
SLC35F3, HNRNPAB, SLC22A1, PKDREJ, UCHL5, VRK1, MSANTD3, BRAT1, CHRNA2, ISCA2, MITD1, ANO9, SETD2, GLS2, ELL, STOX1, TMEM39A, FAM81B, DMRT2, XYLB, DLGAP4, WFDC5, MAL2, TMCO1, PSIP1,
KRTAP15-1, TCEAL1, RET, IRF2BP2, CSTF2, SNX19, TMEM184A, AIF1, LURAP1, SPO11, CD5, LEPR, KRTAP4-8, RAB17, GATA4, KLHDC7A, NAP1L3, SLC39A5, AMBP, LOC102723903, ZNF354A, RSPO3, TMPRSS11F, DDR1, RRH,
SPMAP2, UGT2A3, CDC37L1, ACTL6B, POU1F1, SPAG1, GPR183, TUBG1, SLC25A13, ZSCAN29, LIPC, IL1R2, ERAS, MRPS28, DLEU7, PRKCH, TMCC2, KLHL36, LDHC, CLNK, ADGRB3, SH3GLB1, LRRN4, ZGLP1, ACACB,
ANKRD7, KIAA2013, PCTP, CCDC112, SPIN4, KRTAP1-3, CDHR3, ACSF2, CD163, TIMM17B, STUB1, ADH7, VGLL1, CAPN13, TMEM225, ADRA2B, MCOLN3, SLX9, SYT8, KLK6, SNX11, RUNDC1, EIF4A1, CERS3, CDKN1B,
CAVIN2, SYT16, IL5, BICDL1, PISD, ZFP92, CCT8L2, BCAT1, TBC1D10B, PLAU, JAKMIP2, CD274, ZDHHC19, ANKRD66, GTPBP10, DOLPP1, KLHL42, METTL27, PRR5, CCL22, CPT1C, ANKRD22, RABL3, PTPN12, FANCF,
RFNG, TCEAL8, ARFGEF3, HRH1, DCAF7, PYURF, CHRM1, GLRA2, RFX7, DUOXA1, FECH, EDA2R, MOGAT1, MMP13, CD177, MEIG1, TMEM207, ING1, ALKBH7, DLX5, AK1, ZKSCAN5, CXCL6

Decreased expression (245):
ABCC6 ABITRAM ACBD7 ACOT9 ACTRT2 ADAM20 ADGRF5 ADGRG5 ALG10 ALPK1 ALS2 ANAPC5 ANKLE1 ANKRD31 APOC2 APOM ARL10 AVIL BACH2 BCAR1 BHLHE22 BICD1 BLTP2 BPGM BPIFA2
BPIFB2 BPIFC BRSK1 C1QL1 CA10 CADPS CAMP CAPRIN1 CCL17 CD4 CD6 CDH18 CENPC CEP170B CEP57L1 CFHR1 CHGB CLTRN CPA4 CPA6 CPVL CRHBP CSF3R CSNK1G3 CTNNA2
CTNS DAP3 DDX5 DMAC2L DNHD1 DPF1 EBF4 ECSIT EMC1 ESCO1 ESR2 FAM110B FAM13C FAM47A FBXO30 FMO4 FOXK2 FOXN4 FREM1 FTCD FUT7 GABRG2 GALNT10 GAN GAPVD1
GJB4 GLIPR1L2 GNPAT GOLGA7 GPATCH3 GRIK5 GSG1 GZMK H4C12 HAS2 HAS3 HAT1 HBE1 HMX2 HOMEZ HOXB2 HOXD10 HOXD4 HPSE HRH3 HS2ST1 HSD17B10 HSP90AB1 IGSF10 INTS1
KCNE2 KSR1 LAMTOR4 LARP7 LBR LGALS4 LHFPL2 LIM2 LIX1L LPAR3 LYPD8 MACROH2A2 MAOA MAP2K3 MAP3K10 MCM8 MED1 MEGF8 MFAP5 MGAM MMRN2 MOCOS MORN3 MPZL3 MRGPRX2
MRO MRPL21 MRPL28 MS4A10 MS4A15 MTBP MUC2 MYL12B NARF NCCRP1 NECAP2 NEUROG2 NMT2 NPAS1 OLFM4 OLR1 OR10A4 OR11H4 OR5P3 OSTF1 OTX2 P2RX1 PABIR2 PCBP2 PDE6B
PDILT PHPT1 PIGP PIRT PKN1 PPP1R36 PPP2R1A PPP6R3 PRDM14 PRRX2 PTPN22 PVALB RAB33A RAB4A RAD21 RAD54L2 RENBP RNF152 RP1L1 RPAP3 RRS1 RSPH1 SAXO1 SCG5 SEC14L4
SEPTIN14 SERPINA7 SERPINB2 SERPINB4 SESTD1 SF3B4 SFXN4 SGCB SGPP1 SH2D4B SLC13A2 SLC24A1 SLC35D3 SLC6A3 SLC7A6 SLIT1 SLITRK5 SNCB SNRNP35 SOD3 SORL1 SPEN SPINT1 SPRED3 SRP54
STBD1 SUCNR1 SUGT1 SYNC TARS3 TCAF2 TEX35 TGM5 TLN1 TM4SF5 TMEM121 TMEM184B TMEM239 TMEM87B TMEM94 TMPRSS11D TMPRSS4 TP53I11 TPRN TRAM1L1 TREX2 TRIML1 TSPAN6 TSPO2 TSTD1
TTC7B TUBGCP4 TYW3 UBE2V2 UBL7 UBR5 UMODL1 UNC5CL USP26 VAX1 VGLL2 VPREB3 VPS26A VPS28 WIPI2 XBP1 ZIC2 ZNF416 ZNF726 ZSCAN2
